Organism: Homo sapiens
Source: Enrichr library LINCS L1000 Chem Pert Consensus Sigs
Set type: genes differentially expressed after treatment with a drug or compound
Resource: https://maayanlab.cloud/sigcom-lincs/#/Download

Up-regulated or higher (248):
A2M, ABCB1, ABCC3, ACTA2, ADH1C, ADIRF, AHR, ALDH5A1, APOLD1, AREG, ARG1, ARHGEF9, ARL6IP1, ASPN, ATP9A, BAMBI, BBOX1, BDH2, BEX1, BEX3, BEX4, BNIP3L, BSDC1, C1RL, CA12,
CA2, CALCOCO1, CAMK2N1, CCN1, CCN2, CCNG2, CD200, CD81, CD99, CDIPT, CDKN1B, CEACAM5, CEACAM6, CEBPD, CEP68, CFI, CHIC2, CHL1, CHMP1B, CLDN10, CNIH4, CNN3, CPM, CREBL2, CRYBG1,
CTSD, CTSF, CXCL12, CXCL14, CYFIP2, DAB2, DDB2, DDX60, DEFB1, DEPP1, DLC1, DNAJC12, DOCK4, DUSP6, EAPP, EFEMP2, EFNA1, EGR3, ELK3, EMP1, EMP2, EMX2, ERBB2, ERG, F2R,
F2RL1, FAXDC2, FCGBP, FCGRT, FKBP1B, FOXG1, FOXO4, FSTL1, FXYD2, GABARAPL2, GAS1, GGH, GIMAP6, GMFG, GNG11, GPR137B, GRAMD1C, GREM1, GYPC, HECA, HERC6, HEY1, HOPX, HPGD, HSD17B11,
HSD17B2, HTRA1, ID4, IFI16, IFI27, IFI6, IFITM1, IFITM2, IGF1R, INHBA, IRF7, IRF9, IRS2, ITGB5, ITM2C, ITPKB, IVNS1ABP, JUP, KBTBD11, KLF10, KLF9, KLK10, KLK5, KRT23, LAT2,
LBH, LDB2, LDLRAD4, LEPR, LEPROT, LEPROTL1, LMO2, LPL, LXN, MACF1, MAFF, MARCKS, MARCKSL1, MAST4, MDK, MERTK, MINPP1, MMD, MMP11, MMP7, MOAP1, MT1E, MT2A, MYC, MYH10,
NBR1, NCOA2, NDRG2, NETO2, NNMT, NOP53, NPEPL1, NPTX2, NPY1R, NT5E, OAZ2, PBLD, PCK1, PCLAF, PCMTD2, PDCD4, PDGFC, PDGFD, PDK4, PDZK1IP1, PI3, PIK3IP1, PINK1, PKIG, PLAT,
PLSCR4, PNRC1, POLD4, PTGER2, PTPRE, PXMP2, RAB13, RAPGEF4, RASGRP1, RBL2, RBM8A, RBP1, RGCC, RGS5, RIPOR2, RNASE1, RNASET2, RNF44, RPS27L, SALL2, SATB1, SELENOP, SEMA5A, SERPING1, SGK1,
SLC1A1, SLC2A10, SLC38A2, SLC4A4, SMPDL3A, SORBS1, SORBS3, SORL1, SOX4, SPARC, SPATA20, SPINK2, SPON1, SPRY1, SPRY2, SRI, SST, ST6GAL1, TCF4, TFPI, TFPI2, TGFBR2, TGIF1, THBS1, THBS2,
TIMP3, TLE4, TMEM204, TMEM47, TMEM50A, TMEM59, TMT1A, TPBG, TRIB2, TRIM22, TRIM8, TSPAN12, TSPAN7, TST, TXNIP, VCAM1, VGLL4, WDR45, WDTC1, XYLT1, YPEL5, ZG16, ZNF217

Down-regulated or lower (243):
AACS, ACACA, ACOT7, ACSL1, ADK, ADRB2, AGPAT2, AKR1C1, AKR1C2, ALDOC, ALOX5, ANXA2, ANXA3, ARG2, ASNS, ATP6V0E2, BAG2, BIN1, BUD23, CADM1, CAPN3, CARS2, CASP10, CAV1, CCDC86,
CCP110, CD320, CD38, CDC6, CDKN1A, CDKN1C, CENPX, CES1, CFD, CHCHD3, CHKA, CHORDC1, CHST2, CIDEC, CKB, CLGN, CLIC3, CLU, COL9A3, COMMD10, CREB3L2, CYP4B1, DAP3, DBF4, DBI,
DCUN1D4, DDX10, DHCR24, DHCR7, DKC1, DKK1, DLG1, DLK1, DMXL2, DNAJC10, EEF1A2, EGFL6, EIF4G1, EIF5, ELOVL6, ELP1, EMP3, ENO2, ENOPH1, ENPP2, EPB41L4B, EPHX1, EZR, FABP6, FADS1,
FADS2, FADS3, FAM50A, FASN, FBXO2, FCER1A, FDFT1, FGL2, FOSL1, G0S2, GABRE, GALE, GALNT3, GBP1, GLRX2, GPC1, GPC3, GPI, GPM6B, GYG1, HK2, HLA-DQA1, HSPA14, HSPA4L, HSPA6,
HSPD1, HSPE1, HYOU1, IDH3A, IFI30, IFT57, IGHMBP2, IL13RA2, IL1RN, IL6, IMP4, INSIG1, KAZN, KCNK3, KYNU, L1CAM, LGR5, LIMCH1, LIPG, LMO4, LRP8, LSS, LTF, MAGEA12, MAGEA3,
MAGEA6, MB, MCUR1, ME1, MMP12, MOCOS, MRPL3, MRPL9, MRTO4, MSX1, MTO1, MYBPC1, NADK, NCLN, NDNF, NEFH, NFATC3, NFE2L3, NHERF1, NLE1, NME1, NOD2, NPC1, NQO1, NR3C1,
NSDHL, NUP205, NXN, ODC1, ORM1, P2RX5, P2RY2, P4HA2, PBX3, PCCB, PCDH9, PDXK, PFDN2, PFKP, PFN2, PGAM1, PGC, PGD, PHLDA2, PHYH, PIK3R3, PIR, PITRM1, PITX1, PLOD1,
PMP22, POPDC3, PPA1, PRAME, PREB, PRKCZ, PSMD12, PSMD14, PTGDS, RBM28, RIOX2, RNFT2, RNH1, RPL10, RRAGD, RSU1, S100A2, S100A4, S100A6, S100A8, S100A9, SCARB1, SCD, SCGB1A1, SCPEP1,
SERHL2, SERPINA1, SERPINA3, SERPINE2, SLC2A6, SLC5A6, SLC7A7, SMYD3, SOAT1, SORD, SPATS2L, SQLE, SRD5A1, SRPRB, SSX1, STAR, STX1A, TBX3, TCL1A, TDO2, TFRC, TGFBI, THUMPD2, TMED3, TNNC1,
TPD52, TPD52L1, TPPP3, TRIB3, TRIM24, TRIM36, TTLL7, TYMP, UAP1L1, UCHL5, UCP2, USP13, UVRAG, VLDLR, VTCN1, WDR12, XPOT, ZC3H15

Gene set: NVP-TAE226
